# Mitoxantrone (dihydrochloride)_NCI-H23

Organism: Homo sapiens
Source: Harmonizome dataset Tahoe Therapeutics Tahoe 100M Perturbation Atlas
Set type: drug perturbation
Association: gene-drug perturbation associations by differential expression of gene following drug perturbation
Measurement: gene expression by RNA-seq

Mitoxantrone (dihydrochloride) perturbation in NCI-H23 cell line (Tahoe Therapeutics)

Increased expression (100):
AKAP12, PDE4D, HIVEP2, HERC4, ELL2, ERRFI1, GRAMD1B, ZSWIM6, ATP1B3, TXNRD1, MCL1, SYNE2, VCL, DOCK5, INTS6, YBX3, HNRNPA2B1, THSD4, EIF4G3, IGF1R, PPP6R3, SIPA1L1, SEMA3C, HOMER1, PDLIM5,
NFAT5, CSGALNACT1, RBM39, KPNA4, SLC38A2, YAP1, WNT2B, EEF1A1, PTPRN2, SMYD3, TRA2A, SFPQ, HNRNPA1, TEAD1, WNK1, SPRED2, RAD51B, NPM1, DNAJA1, NABP1, VMP1, JMJD1C, DSCAM, TRIM59, RRM2,
ITGB1, BRD2, NR4A3, TRIP12, BICD1, ZFAND3, PUM2, RAB7A, EXOC6B, PHF3, KLF7, SMURF2, ARIH1, TFPI2, SNAP25, ANKRD17, MARCHF4, TIPARP, CDK17, SRGAP1, GSK3B, EIF2AK2, HUWE1, FBXO11, USP34,
NFE2L2, HSPA8, EIF3A, GMDS, USP9X, RERE, MAPK8, MAP3K20, VPS13B, ANKRD36, R3HDM2, GPHN, NIPBL, THADA, ZEB1, LRRC23, AGO3, BBS9, ITGA2, CHCHD3, RFFL, REL, CTNNA1, AKAP13, CMIP

Decreased expression (100):
GAPDH, TMSB10, TPI1, ERO1A, POTEF, ITPR2, PFN1, KTN1, VIM, HLA-B, EGR1, OSMR, PDIA3, TMEM165, RYR3, BBX, BSG, RSF1, GNAS, TPM2, IFI6, HSPA5, RPL23, RPS21, KDM2A,
NUCKS1, RBPJ, PTMS, KDM4B, IGF2, ZNF292, SENP6, ANP32E, EPAS1, CSDE1, UBE2V1, CCND2, P4HB, PHF21A, SEPTIN7, CBX3, PTMA, KMT2A, TPM4, UBXN4, ANKRD12, EHBP1, UBR5, TAGLN2, ZMYND8,
BMPR2, CAPZA1, PRELID2, S100A11, PPIG, HELZ, GATAD2B, MT2A, ATRX, HLA-A, SOS2, AFF3, HDGF, ATXN1, S100A6, LOC112694756, PDIA4, PFKP, NUP58, GORASP2, ICAM1, ATP5F1E, MYL12B, NCOR1, TANC2,
RBM25, SEMA4B, RPS19, FMN1, YWHAB, LDHA, MTA3, RNF213, RPL37, SET, YBX1, HSP90B1, S100A10, PDIA6, SLC38A1, RNF38, MYL12A, ZKSCAN1, CACNA1A, ATP1A4, ACTR2, KDM2B, KRR1, ASAP1, CALR
